CRCGN016_MCF10A.WT.HP_24H:L17
Homo sapiens, Harmonizome dataset Carcinogenome Chemical Perturbation Carcinogenicity Signatures

1,2-dichloropropane 33.1 um perturbation at 24 h in MCF10A.WT.HP (Carcinogenome)

Set type: small molecule perturbation
Association: gene-small molecule perturbation associations by differential expression of gene following small molecule perturbation
Measurement: gene expression by L1000 assay

Increased expression (15):
AGR2, ACAA1, ADO, COMP, NRBF2, MCUR1, DCUN1D4, GGCT, DDX10, TSLIG3A, PIK3C2B, DNAJC15, SESN1, ANXA6, TCEAL4

Decreased expression (13):
PCCB, HEATR1, SLC7A5, TIMM17B, ASAH1, SGK1, TENT4A, ARID4B, GNB3, TRIB3, SPEG, NHEJ1, BRME1
